Silenced gene: CER1
Species: Homo sapiens
Database: CM4AI KOLF21J CRISPRi Gene Perturbation Atlas, Harmonizome

Up-regulated genes (224):
POMT1 RTN4RL1 ASB17 PARP15 CAMK4 MAP1LC3C H2BC11 COX6A2 PTPRH TPD52L1 SYCE1L OR5V1 RNF113B TEX26 UBE2L5 LINGO4 ADAM11 C2CD4D GLP2R SPX RGPD4 H4C14 TMEM89 BMP3 GYPB
RUNDC3B TIMM8B NHLRC4 AJM1 GJA10 ITGAM ISLR PTPRE PHACTR3 CD1C TERB1 GNG14 MYH15 AHSG PLAAT5 SRMS LAS1L FPR1 OR52H1 MYL10 TSPAN1 LMO2 H6PD LILRA4 SMIM40
PI16 PCDH20 CDH22 TAS2R46 EBI3 SPMIP10 TMIGD2 ELAVL4 CALML5 MS4A6E TTR OR56A4 CCDC9B SMIM26 AZGP1 SLC26A9 MCM6 PRICKLE4 ZWINT PNMA5 SLC46A3 CMAS SPEGNB TUSC1 ERVV-1
SELE CXCL13 AKNAD1 POPDC2 WDR37 NKPD1 ALOXE3 ANKRD22 ERAP2 SYCE3 WNT7A NCMAP SPAM1 CLCA1 GMFG RTP1 DRC5 PATE1 RLIG1 SH3TC2 DMXL2 GATA4 TMEM102 LPAR6 PLN
OTX1 LECT2 TMPRSS4 DYNAP CHST5 FAM9C PGK1 TM4SF18 IL31RA RIMBP2 MAMLD1 ACSM5 ADCY4 P2RX6 LRRC3C KIAA2012 TMEM132E NDUFA6 CCL25 NPIPB9 NUDT9 TMC2 CABCOCO1 TRIM60 FMN1
BDKRB2 ERMN AVPR1A C12orf71 MROH5 MAN1C1 OIT3 AMDHD1 CD1D ZNF281 CRB1 DUXB TMPRSS13 ANXA6 NPBWR1 EBF4 NQO1 SPESP1 NPTX1 OR56B1 HBM MYOM3 IL17RC PLCG2 TIMD4
CGA CYP2C19 S100G DNAL4 RNASE11 SF3B2 GMNC GNG8 GNB5 FERMT2 HIC1 GATA5 DENND1B OR13A1 ERFE CYP26B1 TSSK4 MMP20 FRMPD1 EPCIP KCNK2 GOLGA8J DLEU7 KCNC2 CNNM4
HCRTR1 GIMAP8 LTB4R2 CCDC194 LGALS2 RBMS1 CTSK CDK12 PON1 PVRIG CTSS HK3 ABCG4 PTGS2 FOXA2 GRIN3B CYP4B1 C1orf105 TEX55 PCDHGB2 CLCF1 ZNF214 PDZK1 ALOX15 RFPL2
CADM3 ABTB1 GPLD1 B9D2 CSRP3 FAM216B FCRLB PNLIPRP1 USH1G HMBOX1 ASB12 OR52N2 ZPBP IL40 BATF SMIM32 ZNF784 PTGES VWA5B2 CLEC18B YBX1 IL37 PRSS55 BFSP2
